Organism: Homo sapiens
Source: Enrichr library LINCS L1000 Chem Pert
Set type: genes differentially expressed after treatment with a drug or compound
Resource: https://clue.io/

Up-regulated or higher (88):
- GNAS (GNAS complex locus)
- ITGB1BP1 (integrin subunit beta 1 binding protein 1)
- NABP1 (nucleic acid binding protein 1)
- IGHM (immunoglobulin heavy constant mu)
- DUSP3 (dual specificity phosphatase 3)
- APOOL (apolipoprotein O like)
- ANXA2P1 (annexin A2 pseudogene 1)
- DYSF (dysferlin)
- C2CD5 (C2 calcium dependent domain containing 5)
- CCDC30 (coiled-coil domain containing 30)
- KLHL23 (kelch like family member 23)
- ABHD2 (abhydrolase domain containing 2, acylglycerol lipase)
- DCTD (dCMP deaminase)
- PREPL (prolyl endopeptidase like)
- CCKAR (cholecystokinin A receptor)
- CCND2 (cyclin D2)
- DBI (diazepam binding inhibitor, acyl-CoA binding protein)
- MRM2 (mitochondrial rRNA methyltransferase 2)
- H2BC4 (H2B clustered histone 4)
- OR10J1 (olfactory receptor family 10 subfamily J member 1)
- CDC14B (cell division cycle 14B)
- PPP1R14B (protein phosphatase 1 regulatory inhibitor subunit 14B)
- ZKSCAN5 (zinc finger with KRAB and SCAN domains 5)
- ITGA4 (integrin subunit alpha 4)
- C1QA (complement C1q A chain)
- GMFB (glia maturation factor beta)
- KNG1 (kininogen 1)
- NOP14-AS1 (NOP14 antisense RNA 1)
- CPSF4 (cleavage and polyadenylation specific factor 4)
- ARHGAP19 (Rho GTPase activating protein 19)
- ORC1 (origin recognition complex subunit 1)
- IFNA2 (interferon alpha 2)
- ABCA4 (ATP binding cassette subfamily A member 4)
- KLHL22 (kelch like family member 22)
- CYP2E1 (cytochrome P450 family 2 subfamily E member 1)
- OGT (O-linked N-acetylglucosamine (GlcNAc) transferase)
- MAPK1IP1L (mitogen-activated protein kinase 1 interacting protein 1 like)
- TXNRD1 (thioredoxin reductase 1)
- TM4SF1 (transmembrane 4 L six family member 1)
- MOG (myelin oligodendrocyte glycoprotein)
- IDUA (alpha-L-iduronidase)
- MARS1 (methionyl-tRNA synthetase 1)
- ARMC6 (armadillo repeat containing 6)
- CRBN (cereblon)
- IPO7 (importin 7)
- STAMBP (STAM binding protein)
- TBC1D1 (TBC1 domain family member 1)
- AMDHD2 (amidohydrolase domain containing 2)
- POU4F2 (POU class 4 homeobox 2)
- PRKX (protein kinase cAMP-dependent X-linked catalytic subunit)
- BRD3OS (BRD3 opposite strand)
- PRPF18 (pre-mRNA processing factor 18)
- ITGA2 (integrin subunit alpha 2)
- LSM14A (LSM14A mRNA processing body assembly factor)
- UBR7 (ubiquitin protein ligase E3 component n-recognin 7)
- PCBD1 (pterin-4 alpha-carbinolamine dehydratase 1)
- KIAA0753 (KIAA0753)
- KCNK5 (potassium two pore domain channel subfamily K member 5)
- BAG3 (BAG cochaperone 3)
- LMCD1 (LIM and cysteine rich domains 1)
- NFYA (nuclear transcription factor Y subunit alpha)
- NPR2 (natriuretic peptide receptor 2)
- ABHD6 (abhydrolase domain containing 6, acylglycerol lipase)
- MYCBP2 (MYC binding protein 2)
- BBS4 (Bardet-Biedl syndrome 4)
- ENPP1 (ectonucleotide pyrophosphatase/phosphodiesterase 1)
- FLT1 (fms related receptor tyrosine kinase 1)
- COPS7B (COP9 signalosome subunit 7B)
- KBTBD11 (kelch repeat and BTB domain containing 11)
- AOX1 (aldehyde oxidase 1)
- ARHGAP28 (Rho GTPase activating protein 28)
- HYAL4 (hyaluronidase 4)
- ANXA2P2 (annexin A2 pseudogene 2)
- CFLAR (CASP8 and FADD like apoptosis regulator)
- PNP (purine nucleoside phosphorylase)
- MAN2B1 (mannosidase alpha class 2B member 1)
- P2RY13 (purinergic receptor P2Y13)
- YME1L1 (YME1 like 1 ATPase)
- ASB4 (ankyrin repeat and SOCS box containing 4)
- NPR1 (natriuretic peptide receptor 1)
- FBXO11 (F-box protein 11)
- INTS9 (integrator complex subunit 9)
- STUM (stum, mechanosensory transduction mediator homolog)
- HNRNPH2 (heterogeneous nuclear ribonucleoprotein H2)
- PLEKHH3 (pleckstrin homology, MyTH4 and FERM domain containing H3)
- NSDHL (NAD(P) dependent 3-beta-hydroxysteroid dehydrogenase NSDHL)
- PPP2R1B (protein phosphatase 2 scaffold subunit Abeta)
- RFX1 (regulatory factor X1)

Down-regulated or lower (54):
- RASGRF1 (Ras protein specific guanine nucleotide releasing factor 1)
- POU5F1P4 (POU class 5 homeobox 1 pseudogene 4)
- F11R (F11 receptor)
- RNF34 (ring finger protein 34)
- CA14 (carbonic anhydrase 14)
- CEP83 (centrosomal protein 83)
- CYLD (CYLD lysine 63 deubiquitinase)
- ATP2B1 (ATPase plasma membrane Ca2+ transporting 1)
- FAM163A (family with sequence similarity 163 member A)
- BEX4 (brain expressed X-linked 4)
- TMEM267 (transmembrane protein 267)
- PPIG (peptidylprolyl isomerase G)
- HPCAL4 (hippocalcin like 4)
- AURKA (aurora kinase A)
- CD81 (CD81 molecule)
- FAM149B1 (family with sequence similarity 149 member B1)
- MISP (mitotic spindle positioning)
- CSNK2A1 (casein kinase 2 alpha 1)
- FTSJ1 (FtsJ RNA 2'-O-methyltransferase 1)
- HBB (hemoglobin subunit beta)
- ASMT (acetylserotonin O-methyltransferase)
- HBS1L (HBS1 like translational GTPase)
- CBFA2T2 (CBFA2/RUNX1 partner transcriptional co-repressor 2)
- CRADD (CARD and death domain containing adaptor protein)
- DRD1 (dopamine receptor D1)
- BABAM2 (BRISC and BRCA1 A complex member 2)
- CPS1-IT1 (CPS1 intronic transcript 1)
- ARHGAP33 (Rho GTPase activating protein 33)
- COMT (catechol-O-methyltransferase)
- INVS (inversin)
- RAD9A (RAD9 checkpoint clamp component A)
- CACNB1 (calcium voltage-gated channel auxiliary subunit beta 1)
- RBFOX1 (RNA binding fox-1 homolog 1)
- EIF2D (eukaryotic translation initiation factor 2D)
- ARF6 (ARF GTPase 6)
- CRB1 (crumbs cell polarity complex component 1)
- NR2F6 (nuclear receptor subfamily 2 group F member 6)
- IGFBP2 (insulin like growth factor binding protein 2)
- ATXN7L1 (ataxin 7 like 1)
- CCL18 (C-C motif chemokine ligand 18)
- CEP164 (centrosomal protein 164)
- GOLGB1 (golgin B1)
- DPT (dermatopontin)
- THRA (thyroid hormone receptor alpha)
- HSD17B12 (hydroxysteroid 17-beta dehydrogenase 12)
- GPATCH8 (G-patch domain containing 8)
- TMEM109 (transmembrane protein 109)
- ARL2BP (ARF like GTPase 2 binding protein)
- GNA15 (G protein subunit alpha 15)
- NRCAM (neuronal cell adhesion molecule)
- RNF39 (ring finger protein 39)
- ABCG1 (ATP binding cassette subfamily G member 1)
- PPP1R17 (protein phosphatase 1 regulatory subunit 17)
- ARL4C (ARF like GTPase 4C)

Gene list: CPC004 HCC515 24H-ru 24969-10.0
